Organism: Homo sapiens
Source: Enrichr library LINCS L1000 Chem Pert Consensus Sigs
Set type: genes differentially expressed after treatment with a drug or compound
Resource: https://maayanlab.cloud/sigcom-lincs/#/Download

Up-regulated or higher (249):
KRT18, CYP2J2, ORC3, FCN1, IRAK1, NCSTN, INAVA, FAIM, KRT16, VWF, FASTKD1, PDGFC, DNAJB6, LCN2, IFI44L, CALR, MYBL1, ARHGEF28, TNNT1, TUBD1, RAB8A, POSTN, CPB1, EIF1AY, CCND1,
YME1L1, IFIT1, POLR2I, LTBP1, HBB, ANP32A, CLDN10, PPP1R3C, PSMD10, SLC34A2, CLCA1, HK2, SOX9, CDK18, FCN3, OSBPL1A, SLC22A4, BST2, INTS3, CD52, MCM10, COL4A6, HLA-DQB1, ACAA2, SLC14A1,
TACSTD2, MSLN, ACP5, VAMP8, HSPA1A, DOCK4, WFDC1, HPRT1, TSEN2, TRIM29, AUTS2, FBN2, CDC42EP4, FCER1G, MSR1, PXDN, ATRAID, PAAF1, RSL1D1, NREP, RSAD2, SPRY2, IFI30, CRABP2, CA4,
ODAM, RFC2, NRIP3, SHB, SORL1, KRT17, CA12, TAF9B, FZD7, RPL26L1, STAB1, PODXL, CX3CL1, CDC42EP1, C3AR1, PAXIP1, KRT5, CRYAB, MUC16, CEACAM6, ADA2, CST7, SDC4, ISG15, APOBEC3B,
CFD, AHNAK2, HERC6, SLC27A6, NFU1, VPS72, PKP4, ITGA6, C1QA, CXCL11, NHERF1, ADM, TPM1, DIXDC1, TXNDC9, CHI3L1, SLPI, CCNB2, RPA3, PLIN2, MGLL, PITX1, RTP4, GGT1, ADAMDEC1,
CLU, PRSS16, PSRC1, MAP7, NXN, TYROBP, HMBS, ZNF185, PDZK1IP1, VBP1, ZWILCH, SPINK4, RBP1, S100A14, SFTPA2, PAGE1, CTSS, MLC1, SAMSN1, PDLIM1, APOBEC3A, BBOX1, GATA6, KRT14, FOLR1,
NMRK1, ERBB4, CALML3, TGFB1, SIRT3, PDZD2, XK, PLBD1, MB, KRT19, ARMCX2, GALNT3, CCRL2, CD300A, HBD, DYNC1I2, CYREN, RHOBTB3, GNA15, CD163, TRIM14, HPCAL1, VSIG4, MNDA, OAS2,
ZIC1, MICAL2, KLK5, ALDH3B2, IFITM1, JCHAIN, GPX3, CPA3, STK10, LPL, PHLDA1, PNO1, PLK1, REXO5, CDR2L, DKK3, CXCL14, OLR1, ADORA2B, OLFML2A, EIF5, TM4SF1, RFTN1, EPB41L4B, OASL,
EPN2, RRS1, SERPINB5, CXCL10, FCGBP, FAM107A, SYNM, KRT6B, HAT1, ACOT9, CYCS, AIMP2, AMZ2, CD48, ITGA3, FZD4, FMO2, PSMF1, GALNT6, RNASE1, TPM4, RIN2, HMGN3, MYL9, CCNC,
LYPD1, CAVIN3, C1QB, CDCA4, RBM34, SOSTDC1, CHMP4A, AQP1, GTF3A, TNNC1, AK1, CD58, FGFR3, TBL2, PROM1, THBS1, JAG1, WT1, NUP62, TAGLN, WWC1, NOL11, SLC27A2, S100A2

Down-regulated or lower (245):
COMP SPON2 RUFY2 LRRC15 PLA2G2A SCML1 CLEC11A RAPGEF2 ATXN7 AKR1B10 MIA IGF1 MED1 IGFBP5 COL11A1 ARID4B CD99 PCSK5 GPM6B PLPP1 UGDH PPP2R5E TAC1 ADAMTS5 PDE4B
APOD GOLM1 NID2 CADPS2 TBPL1 S100P CHP1 BLVRA CXCL8 CPM MAOA PSME1 ENPP2 IL1R1 ENO2 EPS8 ATP6V1D IRS1 OFD1 ASPH TPD52 HSD11B1 ELOVL5 UBA1 GPR137B
ISLR NEDD9 FABP1 CDKN1A SMC1A CCL2 LEF1 NLGN4X TBC1D4 NR2F2 OGN FAM168A RSRC2 HMG20B GABBR1 ALB F13A1 ABAT LPIN2 PTGER4 RRAGC RDH11 FGB CDIPT TSPAN7
VAMP1 EGR2 NPIPA1 CH25H COL15A1 CDH1 ALDH1A2 NPDC1 ENPP1 PIK3R1 PCDH9 LY75 PPP3CA MME ACSF2 FGF9 MKNK2 ERP29 TRPM4 SEPHS2 EGR3 TMEM255A JAK1 BACH2 CDK2
ANK2 GAS1 RAB9A SERPINF1 MSX1 SLIT2 MLXIP BTG1 GREB1 CCNG2 OSR2 SORBS2 SLC4A4 COL5A2 SRRM2 FHOD3 AEBP1 BIRC3 FOXO1 AADAC TCF4 PEBP1 FKBP11 GOLGA8A ETNK1
HLA-B FAM111A C1S ARG2 PSAT1 STEAP1 SRPX MAF TGFBI GPNMB FGG SYBU RALBP1 SCAF4 NCAM1 CCL20 CYP1B1 SERPINB9 RLN1 RSRP1 SYT1 ZBTB18 JMJD1C NRN1 COLEC12
PTGER3 PIR ITIH3 FGA LONP2 PRAME SAMD4A RCAN1 SERINC5 CXCL1 STK17A IL6 MT1M EDNRB RBM6 KIF14 AKAP7 LRP10 RNF144A PTPRG SPINK1 SORD C1R GDF15 GOLGA8H
DPT BCHE STOM SCUBE2 LGR5 HECA GC PALLD CSRP2 R3HDM2 OPN3 TRAPPC2 RABEP2 RGS2 BLNK MPPED2 GSDMB SULT1C2 RTN1 PLOD2 P2RY14 HOXC6 DHRS2 GPATCH8 CSGALNACT1
RUFY3 LPP CDK14 BRD4 TXNIP ADGRG2 LRP4 PELI2 ASAP1 TUBB2A A2M CLCN7 C1RL HS3ST3A1 IRS2 CFH MAN1A1 PMEL CRISPLD2 UCHL1 TSC22D2 ELOVL4 RUBCNL HMGCS1 FRAT2
GPX2 FADS1 QPCT PWP1 TM4SF4 PRKAR2B SFRP4 CAST STIMATE MXRA5 TRIM2 AKAP12 COL14A1 TFF3 SPATA2L IGF2BP3 TCAF1 PRKD1 GDE1 TMSB15A

Gene set: Robustic-Acid
